NINL
Homo sapiens, CM4AI KOLF21J CRISPRi Gene Perturbation Atlas, Harmonizome

Up-regulated genes (231):
ASAH2, GBA3, ST6GALNAC5, PARP3, HIF1AN, SLC22A8, SRGN, TRADD, CD48, FRG2C, SPMIP3, COL20A1, TEX12, TGM3, THEMIS, NUTM2F, AFF1, ABHD15, EGR2, LRRC70, LRRIQ1, SERTM1, PTPN22, TECPR1, MYADML2,
TG, C7orf57, MAMLD1, PCARE, DMP1, DQX1, SGSH, CFAP65, FGF21, KCNS2, CELA2A, CAGE1, CAMK2B, SLC10A6, MYH7B, PNLIPRP1, ATP2B3, CCR3, ITGAL, RPA4, BSND, SUCLA2, YTHDF2, CATIP, FIGN,
TCAP, TRIM67, CTXND2, GALNT8, HMGCS2, SPINK4, GPR62, CD3G, CHAMP1, C1orf105, TEX48, TMSB4X, PLVAP, RTN4RL1, COPE, AKR1C8, MS4A4E, SPI1, CHRM2, BRDT, RIBC1, RUBCN, MEIKIN, CCDC170, HDC,
XPO7, RNF169, ZGLP1, ODAD1, ANKS4B, CERKL, PAX3, DLX4, TMEM79, CIST1, FADS6, SASH3, PEMT, DRC1, GRIN3B, TLR5, BTRC, TCN1, CACUL1, CCDC42, LRFN1, LRRC24, SPRN, NLRP14, ADGRA1,
ZNF398, PKD2L1, SLC25A43, FITM1, HKDC1, FRAT2, NME1, NR0B1, SNTN, POPDC1, TRIM29, ZNF821, SIM2, SUMO4, IL22RA1, GAGE10, OR52E4, TMPRSS6, GAD1, FAM161B, FOXD4L5, ZNF333, SAT2, ARFGEF2, PDK1,
SGTB, KCNA6, KIAA1958, ZIC4, MNX1, STS, LRRIQ4, GPRASP3, TMEM259, OR2B6, CPLX1, ADGRE3, RHOXF2, PCDHB12, HBE1, BOLA2, FAM180A, RAD9B, CRYGN, POM121L2, PECAM1, HSPA13, TMEM229A, TEX19, TTLL13,
TREH, MYBL1, ZNF98, ADD2, MICALL1, LOC102724877, FOLR3, HDAC8, WWC1, TAFA3, PIWIL3, CSF1R, LILRA6, MAGEA4, NTN3, SAMTOR, CAV3, PJA2, SLC25A41, SPEF1, ZNF76, SLC22A11, MAGIX, OR10AG1, HBZ,
PRRC2B, H2BC3, TBXT, ADRA1B, KRT8, SBSN, PRR15L, TMEM181, GNLY, FAM240A, TEP1, CEACAM20, PSMA8, ERF, FPR3, AKNAD1, ERICH3, GOLGA7B, RSAD2, VPS16, SNAPIN, ZNF70, BTG2, C5orf52, GFI1B,
SP6, PITX3, OSTN, BFSP2, GRAP2, CEP295NL, DOK5, SUN3, KPNA3, VSX1, SLC17A3, H2AC1, MPO, CASS4, ZC3H11D, DRD2, MYL3, DYRK1A, YIPF7, TNFRSF19, LHX3, RAD51AP2, KCNA7, CCDC17, SLC22A24,
P2RY13, PDCD1, SAMD5, VIT, TMEM100, TTC36
